Gene list: CPC017 MCF7 24H-tyrphostin ag 1478-10.0
Species: Homo sapiens
Database: Enrichr library LINCS L1000 Chem Pert
Set type: genes differentially expressed after treatment with a drug or compound
Resource: https://clue.io/

Up-regulated or higher (15):
- TRIM13 (tripartite motif containing 13)
- C2CD5 (C2 calcium dependent domain containing 5)
- ASRGL1 (asparaginase and isoaspartyl peptidase 1)
- ADCK2 (aarF domain containing kinase 2)
- ASS1 (argininosuccinate synthase 1)
- DCAF10 (DDB1 and CUL4 associated factor 10)
- NPHP4 (nephrocystin 4)
- ADH5 (alcohol dehydrogenase 5 (class III), chi polypeptide)
- ANXA2P2 (annexin A2 pseudogene 2)
- AHCYL2 (adenosylhomocysteinase like 2)
- SLC27A3 (solute carrier family 27 member 3)
- ARHGEF3 (Rho guanine nucleotide exchange factor 3)
- CYP2W1 (cytochrome P450 family 2 subfamily W member 1)
- NFIB (nuclear factor I B)
- SNCA (synuclein alpha)

Down-regulated or lower (17):
- ADA (adenosine deaminase)
- ADAMTS8 (ADAM metallopeptidase with thrombospondin type 1 motif 8)
- ADRA1A (adrenoceptor alpha 1A)
- CALU (calumenin)
- CPNE6 (copine 6)
- CPOX (coproporphyrinogen oxidase)
- CSNK1A1 (casein kinase 1 alpha 1)
- FKBP1A (FKBP prolyl isomerase 1A)
- HCG4B (HLA complex group 4B)
- HLA-DMA (major histocompatibility complex, class II, DM alpha)
- HNF4A (hepatocyte nuclear factor 4 alpha)
- IL16 (interleukin 16)
- ITGA2B (integrin subunit alpha 2b)
- KAZALD1 (Kazal type serine peptidase inhibitor domain 1)
- MLLT11 (MLLT11 transcription factor 7 cofactor)
- NOX4 (NADPH oxidase 4)
- NUDT7 (nudix hydrolase 7)
